BRD-K78385490_-666_A375_6.0_h_10.0_um
Homo sapiens, Harmonizome dataset LINCS L1000 CMAP Signatures of Differentially Expressed Genes for Small Molecules

Set type: small molecule perturbation
Association: gene-small molecule associations by differential expression of gene following small molecule perturbation
Measurement: gene expression by L1000 assay

Increased expression (92):
- 1060P11.3
- ADIRF (adipogenesis regulatory factor)
- ADM (adrenomedullin)
- AEBP1 (AE binding protein 1)
- ALDOC (aldolase, fructose-bisphosphate C)
- ARHGEF2 (Rho/Rac guanine nucleotide exchange factor 2)
- ATF3 (activating transcription factor 3)
- BHLHE40 (basic helix-loop-helix family member e40)
- BNIP3 (BCL2 interacting protein 3)
- BNIP3L (BCL2 interacting protein 3 like)
- BTG2 (BTG anti-proliferation factor 2)
- CADM1 (cell adhesion molecule 1)
- CCN5 (cellular communication network factor 5)
- CD55 (CD55 molecule (Cromer blood group))
- CDKN1A (cyclin dependent kinase inhibitor 1A)
- CHI3L1 (chitinase 3 like 1)
- CHI3L2 (chitinase 3 like 2)
- CHIC2 (cysteine rich hydrophobic domain 2)
- COL9A3 (collagen type IX alpha 3 chain)
- COMP (cartilage oligomeric matrix protein)
- COXFA4L2 (cytochrome c oxidase hypoxia associated subunit FA4L2)
- CXCL8 (C-X-C motif chemokine ligand 8)
- DDIT4 (DNA damage inducible transcript 4)
- DHRS2 (dehydrogenase/reductase 2)
- DLK1 (delta like non-canonical Notch ligand 1)
- DUSP1 (dual specificity phosphatase 1)
- DUSP5 (dual specificity phosphatase 5)
- EEF1A2 (eukaryotic translation elongation factor 1 alpha 2)
- EGR1 (early growth response 1)
- EIF5A (eukaryotic translation initiation factor 5A)
- FOSB (FosB proto-oncogene, AP-1 transcription factor subunit)
- G0S2 (G0/G1 switch 2)
- GADD45A (growth arrest and DNA damage inducible alpha)
- GLRX (glutaredoxin)
- GSE1 (Gse1 coiled-coil protein)
- H2BC8 (H2B clustered histone 8)
- HBEGF (heparin binding EGF like growth factor)
- HEPH (hephaestin)
- HK2 (hexokinase 2)
- HMOX1 (heme oxygenase 1)
- HSPA6 (heat shock protein family A (Hsp70) member 6)
- IDH2 (isocitrate dehydrogenase (NADP(+)) 2)
- IER2 (immediate early response 2)
- IGFBP2 (insulin like growth factor binding protein 2)
- IGFBP3 (insulin like growth factor binding protein 3)
- ISG20 (interferon stimulated exonuclease gene 20)
- JUN (Jun proto-oncogene, AP-1 transcription factor subunit)
- JUNB (JunB proto-oncogene, AP-1 transcription factor subunit)
- KLF10 (KLF transcription factor 10)
- KLF2 (KLF transcription factor 2)
- KLF4 (KLF transcription factor 4)
- LGALS8 (galectin 8)
- MAFB (MAF bZIP transcription factor B)
- MAFF (MAF bZIP transcription factor F)
- MAP1LC3B (microtubule associated protein 1 light chain 3 beta)
- MT1M (metallothionein 1M)
- NAMPT (nicotinamide phosphoribosyltransferase)
- NDRG1 (N-myc downstream regulated 1)
- NEAT1 (nuclear paraspeckle assembly transcript 1)
- NFIL3 (nuclear factor, interleukin 3 regulated)
- NR4A1 (nuclear receptor subfamily 4 group A member 1)
- NRN1 (neuritin 1)
- OGT (O-linked N-acetylglucosamine (GlcNAc) transferase)
- PDGFA (platelet derived growth factor subunit A)
- PDK1 (pyruvate dehydrogenase kinase 1)
- PFKFB3 (6-phosphofructo-2-kinase/fructose-2,6-biphosphatase 3)
- PGK1 (phosphoglycerate kinase 1)
- PLAU (plasminogen activator, urokinase)
- PMAIP1 (phorbol-12-myristate-13-acetate-induced protein 1)
- PPP1R15A (protein phosphatase 1 regulatory subunit 15A)
- RAB20 (RAB20, member RAS oncogene family)
- RELB (RELB proto-oncogene, NF-kB subunit)
- RHOB (ras homolog family member B)
- RIOK3 (RIO kinase 3)
- RNMT (RNA guanine-7 methyltransferase)
- SELENOP (selenoprotein P)
- SERTAD2 (SERTA domain containing 2)
- SFN (stratifin)
- SIK1 (salt inducible kinase 1)
- SLC25A37 (solute carrier family 25 member 37)
- SLC7A1 (solute carrier family 7 member 1)
- STAR (steroidogenic acute regulatory protein)
- STC1 (stanniocalcin 1)
- STC2 (stanniocalcin 2)
- TFF3 (trefoil factor 3)
- TNFAIP3 (TNF alpha induced protein 3)
- TNIP1 (TNFAIP3 interacting protein 1)
- TP53 (tumor protein p53)
- TXNIP (thioredoxin interacting protein)
- VEGFA (vascular endothelial growth factor A)
- XBP1 (X-box binding protein 1)
- ZFP36 (ZFP36 zinc finger CCCH-type)

Decreased expression (45):
- AHR (aryl hydrocarbon receptor)
- AURKA (aurora kinase A)
- CCNA2 (cyclin A2)
- CCNF (cyclin F)
- CCR7 (C-C motif chemokine receptor 7)
- CD200 (CD200 molecule)
- CDCA4 (cell division cycle associated 4)
- CEMIP2 (cell migration inducing hyaluronidase 2)
- COL3A1 (collagen type III alpha 1 chain)
- DEFB1 (defensin beta 1)
- DNAJA3 (DnaJ heat shock protein family (Hsp40) member A3)
- FABP4 (fatty acid binding protein 4)
- FBLN1 (fibulin 1)
- FZD7 (frizzled class receptor 7)
- GMNN (geminin DNA replication inhibitor)
- GNAS (GNAS complex locus)
- HHEX (hematopoietically expressed homeobox)
- HMGA2 (high mobility group AT-hook 2)
- HNRNPA0 (heterogeneous nuclear ribonucleoprotein A0)
- HPGD (15-hydroxyprostaglandin dehydrogenase)
- IFITM3 (interferon induced transmembrane protein 3)
- IL27RA (interleukin 27 receptor subunit alpha)
- ITGB1BP1 (integrin subunit beta 1 binding protein 1)
- KIF20A (kinesin family member 20A)
- KPNA2 (karyopherin subunit alpha 2)
- LAPTM4B (lysosomal protein transmembrane 4 beta)
- LBR (lamin B receptor)
- LSM5 (LSM5 homolog, U6 small nuclear RNA and mRNA degradation associated)
- MEIS2 (Meis homeobox 2)
- MMP7 (matrix metallopeptidase 7)
- MRPS12 (mitochondrial ribosomal protein S12)
- NETO2 (neuropilin and tolloid like 2)
- NR2F6 (nuclear receptor subfamily 2 group F member 6)
- NRP1 (neuropilin 1)
- NUP107 (nucleoporin 107)
- PCDH7 (protocadherin 7)
- PEG10 (paternally expressed 10)
- PLEKHA5 (pleckstrin homology domain containing A5)
- PON2 (paraoxonase 2)
- PPARG (peroxisome proliferator activated receptor gamma)
- PRPF4 (pre-mRNA splicing tri-snRNP complex factor PRPF4)
- SPARC (secreted protein acidic and cysteine rich)
- TMEM147 (transmembrane protein 147)
- TNFRSF21 (TNF receptor superfamily member 21)
- ZNF706 (zinc finger protein 706)
